CRCGN016_MCF10A.TP53.M_24H:M02
Homo sapiens, Harmonizome dataset Carcinogenome Chemical Perturbation Carcinogenicity Signatures

nitrofurantoin 33.1 um perturbation at 24 h in MCF10A.TP53.M (Carcinogenome)

Set type: small molecule perturbation
Association: gene-small molecule perturbation associations by differential expression of gene following small molecule perturbation
Measurement: gene expression by L1000 assay

Increased expression (10):
WFS1, GATA3, CHMP6, SNAP25, LAGE3, AGL, SLC5A6, CEBPD, SLC25A13, MTHFD2

Decreased expression (8):
HMG20B, ADH5, POLR2I, CIAPIN1, NT5DC2, TES, CDC45, GRWD1
